Organism: Mus musculus
Source: Enrichr library RNAseq Automatic GEO Signatures Mouse
Set type: genes differentially expressed between conditions of a GEO RNA-seq study

Up-regulated or higher (250):
Cerkl Ca13 Col1a1 Thtpa Ldhb-ps St6galnac5 BC052040 Ttpal Lbp H2-DMb1 Or51e1 C1qtnf3 Plxnc1 Tspan14 Lrrc4b Sp140 Chac2 Tmt1a2 Tor3a Gm5069 Mmgt1 Fastkd5 Gm2a Mmrn1 Trp53inp1
Fibin Tmem207 Tmem70 Rpusd3 Tmem168 Rnf26 Postn Rmnd1 Me2 Map1a Gm9958 Prelp Nanp Gm5620 Hs3st2 Tmsb15b1 Tmc8 Msmo1 Rsph3a Ssh1 Ropn1l Repin1 Clrn1 Gnai3 Slc7a11
Kcnip4 Ift70b Ppp1r3b Esr1 Gpr20 Gm6061 Tbx18 Zfp1009 Tufm Galnt4 Hsd3b5 Dcn Gm14150 Cav1 Reep5 Hmgcll1 Tmtc3 Gm4353 H2-D1 Dym Zfp968 Tmed7 Frrs1l H2ac19 Ntn1
Lyve1 Dpp10 Zfp459 Ndufaf6 Grik3 Creb3l1 Scp2 D430041D05Rik Spr-ps1 Arl5a Ptprc Celf2 Bag4 Fut8 Shmt2 Dusp14 Tsacc Slitrk6 Hmox1 Nell2 Fgb Lum Slitrk1 Elfn1 Sec24d
Rassf8 Galnt15 Arhgap36 Col8a2 Extl2 Gm6166 Cat Grpel2 GM26602 Psca Runx1t1 Elmod3 Tmx1 Cdkl2 Lrrc32 Col6a1 Ca15 Zdhhc6 Mrc1 Ppfia2 2300009A05Rik Upp2 Gm17546 Pi15 Krt20
Emilin3 Cldn11 Sprr2a3 Tram1 Shisa9 Dlk1 Ccl21a Adtrp C1ra RP24-78F23.1 Gm4631 Chodl Bbln Gap43 Matn2 Gypa Actc1 Sowaha Adh1 Cdh22 Rbp4 Mrps18a Cyld Rpl30 H2-DMb2
Msr1 Gm12416 Atp6v0c-ps2 Rps6ka6 Cybrd1 Glo1 C3ar1 Gsr Slc33a2 Gm2427 C1s1 Chrna4 Ccdc6 Bmp2k Rpl10 Anxa5 Lrrc58 Hsd3b2 Btbd1 Slc25a17 Gm7901 Glo1-ps Mical2 Lmna Homer2
Cldn1 Rpe Pcdhb7 Phactr1 Ldb3 Gm9830 Nell1 Usp29 Ubac2 Ltbp2 Tacr3 Zbtb33 Akr1c18 Tmem170b Zfp775 Pcdhb3 Ntng2 Cndp1 Olfml3 Rbsn Gm19680 Mn1 Ier3 Tgm2 Rtn3
Rab1a Tmsb15b2 Plxna4 Nkain1 Aff3 Prokr1 AW146154 Ccdc127 Cd163 Zfp467 Gm14494 Zim1 Sema4f Cyp1b1 Glcci1 Egfl8 Fga Wdr89 Smoc2 Prxl2a Tmsb15l Acp5 Pnpla3 Hgh1 Tafa1
Npas3 Pbdc1 Plac9 Rassf4 Gm13337 Adam10 Foxd1 A2m Mob3b Ptgs2 Cyp4f16 Scoc Zbtb10 Cx3cr1 Mfap5 Lyrm7 Adcyap1r1 Zfp811 Endog Txndc17 Gm5784 Cygb Ndst4 Sprr2a2 Adra1d

Down-regulated or lower (250):
Unc13a, Prpf40b, Sytl1, Anxa9, Dennd2d, Zswim8, Ggnbp1, Zfp708, Phf1, Slc25a14, Igsf10, Kdm5d, Slco4a1, Osr2, Ankrd24, Ccdc126, Cacnb1, Nkd2, Ifrd1, Ophn1, Uba7, Zfp862-ps, Rbak, Bhlhe22, Rpap3,
Adgrv1, Upk3bl, Zc3h8, Ache, Gm6170, Krt14, Abtb1, Cacng7, Cfap157, Akap8l, Insrr, Rhbdf1, Uba5, Dennd6b, Stimate, Cfap45, Zscan26, Uty, Kcnab1, Cd84, Mier2, Pank4, Atxn2l, Gm28053, AW551984,
Hmcn1, Tspyl2, Supt20, Hdac9, Caskin1, Gpr176, Sfi1, Plk2, Kcnip1, Gba2, Zfp598, Bcl6b, GM21897, St8sia4, Elf5, E4f1, Leng8, Mthfsd, RP24-364D22.5, Kcnh2, Dnah11, Prdm9, Mapk8ip3, Pnkp, Gm14567,
Lrrc66, Fam184b, Mtnap1, Tmc4, Pgk1-rs7, Foxi1, Xylt1, Klk1, Ciz1, Smim5, Nectin4, Zfp653, Apcdd1, Nfrkb, Slc4a9, Cenatac, Slc11a1, 9430015G10Rik, Lyz2, Mmp2, Gm45015, Mctp2, Dkk2, Ogg1, Snhg16,
Abca8b, S100g, Gm28230, Tcirg1, Hhipl1, Ccnl1, Dnase1, Meox2, Spag1, Tnfrsf18, Ttc5, Parp3, Mpeg1, Atp6v1c2, Lrriq1, Hepacam2, Ndor1, Lhx6, Odad4, Cpa2, P4htm, Napb, Cpxm2, Slc38a6, Clk1,
Tacstd2, Nek8, Zfp276, BC037034, Clec2d, Gata2, Ocm, Fzd10, Cdc50b, Gabbr1, Pidd1, Zfp692, Gm4767, Parvg, Rsad2, Pcdhgc5, Scube1, Atp6v1g3, Gm7353, Cdh13, Rtn1, Lime1, Slc4a3, Parp6, Atp6-ps,
Tstd1, Spink8, Htra3, Cbx7, Mettl24, Slc6a12, Srcin1, Ddx3y, Stra6, Efs, Fnbp4, Sgcg, Gm5909, Ccp110, Gm28042, Ssc5d, Mymx, Polr3d, Arhgap4, Pcsk4, Grk6, Eddm3b, Eif2s3y, Zxda, GM42688,
Wsb1, Ercc6l2, Apold1, Avpr2, Clasrp, Nr4a1, Gm20605, Adamts6, Nudt8, Gm5108, Vip, Rgl3, Scn8a, Mzf1, Zfp738, Gimap4, Slc25a37, Aatk, Fam227a, GM10040, Col27a1, Tspan17, Dmac2, Lmbr1l, Slx1b,
Pianp, AU021092, Apobec2, Zmym6, 9130008F23Rik, Zfp280c, Per3, Adck5, Bmx, Gm7367, Tert, Dok7, Adamts10, Pitpnm1, Gm12191, Egfl7, Aqp3, Trim11, Hyal3, Gm26587, Gtpbp2, Mdn1, Serpinb6b, Itm2a, Ramp3,
Zbtb26, Sgip1, Srsf5, Igfn1, Tgtp2, Gm14292, Clca3a2, Ankrd16, Zc3h7a, Parp12, Adamts18, Serpina6, Ddb2, Brpf1, Xlr3b, Rergl, AB124611, Sp4, Sugp2, Ifit3b, Lrrc45, Kcnd2, Baiap3, Atp6v0d2, Gm15452

Set: Hox Abdominal-B Developing Kidney GSE90816 1
Study: GSE90816
